BRD-K12343256_trametinib_MDAMB231_24_h_0.04_um
Homo sapiens, Harmonizome dataset LINCS L1000 CMAP Signatures of Differentially Expressed Genes for Small Molecules

Set type: small molecule perturbation
Association: gene-small molecule associations by differential expression of gene following small molecule perturbation
Measurement: gene expression by L1000 assay

Increased expression (71):
1060P11.3, ARID5B, BAMBI, BCAM, BLVRB, CAPN1, CBLB, CD55, CEBPD, CFB, CRIM1, DHCR24, DNAJB2, DNAJB9, EFEMP1, EFNA1, FADS3, FBLN1, FILIP1L, FOLR1, FTH1, GLUL, GPC1, GPRC5B, HBP1,
HEG1, HMGCS1, HSPB8, IGFBP3, IGHM, IL1R1, KRT18, LCN2, LOX, LSS, MSLN, MSMO1, MUC1, NEU1, NIPSNAP1, NUPR1, NXN, OBSL1, ORAI3, OSBPL9, PBXIP1, PDLIM1, PGGHG, PLBD1, PRKCI,
PSG5, PTGIS, QPRT, RHOB, SC5D, SCGB1D2, SCNN1A, SERPINA1, SLPI, SQLE, ST6GAL1, STON1, TAGLN, TMEM135, TMT1A, TNS1, TPM1, WT1, YPEL5, ZMIZ1, ZNF91

Decreased expression (61):
- ADRB2 (adrenoceptor beta 2)
- ANP32E (acidic nuclear phosphoprotein 32 family member E)
- ASF1B (anti-silencing function 1B histone chaperone)
- CBR3 (carbonyl reductase 3)
- CCND1 (cyclin D1)
- CCNF (cyclin F)
- CDC25A (cell division cycle 25A)
- CDC6 (cell division cycle 6)
- CDK1 (cyclin dependent kinase 1)
- CENPU (centromere protein U)
- CHEK2 (checkpoint kinase 2)
- CSE1L (chromosome segregation 1 like)
- CXCL1 (C-X-C motif chemokine ligand 1)
- DTL (denticleless E3 ubiquitin protein ligase adapter)
- DUSP4 (dual specificity phosphatase 4)
- DUSP6 (dual specificity phosphatase 6)
- EIF4EBP1 (eukaryotic translation initiation factor 4E binding protein 1)
- ETV1 (ETS variant transcription factor 1)
- ETV5 (ETS variant transcription factor 5)
- EZH2 (enhancer of zeste 2 polycomb repressive complex 2 subunit)
- FABP5 (fatty acid binding protein 5)
- FANCI (FA complementation group I)
- FOSL1 (FOS like 1, AP-1 transcription factor subunit)
- GAL (galanin and GMAP prepropeptide)
- GINS2 (GINS complex subunit 2)
- HMGB2 (high mobility group box 2)
- ITGB5 (integrin subunit beta 5)
- LIG1 (DNA ligase 1)
- MCM3 (minichromosome maintenance complex component 3)
- MCM4 (minichromosome maintenance complex component 4)
- MT1E (metallothionein 1E)
- MYBL1 (MYB proto-oncogene like 1)
- NELL2 (neural EGFL like 2)
- NETO2 (neuropilin and tolloid like 2)
- NPY (neuropeptide Y)
- NT5E (5'-nucleotidase ecto)
- PCLAF (PCNA clamp associated factor)
- PCNA (proliferating cell nuclear antigen)
- PDE4B (phosphodiesterase 4B)
- PHLDA1 (pleckstrin homology like domain family A member 1)
- PLAU (plasminogen activator, urokinase)
- PNP (purine nucleoside phosphorylase)
- POLE2 (DNA polymerase epsilon 2, accessory subunit)
- RAC2 (Rac family small GTPase 2)
- RRM2 (ribonucleotide reductase regulatory subunit M2)
- S100B (S100 calcium binding protein B)
- SCML1 (Scm polycomb group protein like 1)
- SLC20A1 (solute carrier family 20 member 1)
- SPP1 (secreted phosphoprotein 1)
- SPRY2 (sprouty RTK signaling antagonist 2)
- SPRY4 (sprouty RTK signaling antagonist 4)
- SRSF7 (serine and arginine rich splicing factor 7)
- STEAP1 (STEAP family member 1)
- STX1A (syntaxin 1A)
- TACC3 (transforming acidic coiled-coil containing protein 3)
- TFAP2B (transcription factor AP-2 beta)
- TIPIN (TIMELESS interacting protein)
- TOP2A (DNA topoisomerase II alpha)
- UAP1 (UDP-N-acetylglucosamine pyrophosphorylase 1)
- UBE2C (ubiquitin conjugating enzyme E2 C)
- ZWINT (ZW10 interacting kinetochore protein)
